Organism: Homo sapiens
Source: Harmonizome dataset Tahoe Therapeutics Tahoe 100M Perturbation Atlas
Set type: drug perturbation
Association: gene-drug perturbation associations by differential expression of gene following drug perturbation
Measurement: gene expression by RNA-seq

Increased expression (100):
- ERO1A (endoplasmic reticulum oxidoreductase 1 alpha)
- PLOD2 (procollagen-lysine,2-oxoglutarate 5-dioxygenase 2)
- FLNB (filamin B)
- TM4SF1 (transmembrane 4 L six family member 1)
- ROBO2 (roundabout guidance receptor 2)
- SAMD4A (sterile alpha motif domain containing 4A)
- IGFBP3 (insulin like growth factor binding protein 3)
- FMNL2 (formin like 2)
- STC1 (stanniocalcin 1)
- ITGA2 (integrin subunit alpha 2)
- THSD4 (thrombospondin type 1 domain containing 4)
- DOCK4 (dedicator of cytokinesis 4)
- BASP1 (brain abundant membrane attached signal protein 1)
- FNDC3B (fibronectin type III domain containing 3B)
- SMOC1 (SPARC related modular calcium binding 1)
- SFPQ (splicing factor proline and glutamine rich)
- FAM107B (family with sequence similarity 107 member B)
- GBE1 (1,4-alpha-glucan branching enzyme 1)
- PHLDB2 (pleckstrin homology like domain family B member 2)
- MACF1 (microtubule actin crosslinking factor 1)
- CMIP (c-Maf inducing protein)
- HSP90B1 (heat shock protein 90 beta family member 1)
- LAMC2 (laminin subunit gamma 2)
- ELL2 (elongation factor for RNA polymerase II 2)
- PYGL (glycogen phosphorylase L)
- PABPC1 (poly(A) binding protein cytoplasmic 1)
- ABL2 (ABL proto-oncogene 2, non-receptor tyrosine kinase)
- WAC (WW domain containing adaptor with coiled-coil)
- PTPRJ (protein tyrosine phosphatase receptor type J)
- SOD2 (superoxide dismutase 2)
- TPM3 (tropomyosin 3)
- ITCH (itchy E3 ubiquitin protein ligase)
- SERPINE2 (serpin family E member 2)
- CRIM1 (cysteine rich transmembrane BMP regulator 1)
- HSP90AB1 (heat shock protein 90 alpha family class B member 1)
- ATXN1 (ataxin 1)
- SVIL (supervillin)
- BIRC6 (baculoviral IAP repeat containing 6)
- ARHGAP26 (Rho GTPase activating protein 26)
- TRIO (trio Rho guanine nucleotide exchange factor)
- TFPI2 (tissue factor pathway inhibitor 2)
- HIVEP2 (HIVEP zinc finger 2)
- KCNMA1 (potassium calcium-activated channel subfamily M alpha 1)
- NFAT5 (nuclear factor of activated T cells 5)
- GOLGA4 (golgin A4)
- DOCK5 (dedicator of cytokinesis 5)
- PTPRM (protein tyrosine phosphatase receptor type M)
- KTN1 (kinectin 1)
- CYTH1 (cytohesin 1)
- LPP (LIM domain containing preferred translocation partner in lipoma)
- DST (dystonin)
- SH3KBP1 (SH3 domain containing kinase binding protein 1)
- BRD2 (bromodomain containing 2)
- SMURF2 (SMAD specific E3 ubiquitin protein ligase 2)
- YTHDC1 (YTH N6-methyladenosine RNA binding protein C1)
- HSPA5 (heat shock protein family A (Hsp70) member 5)
- VPS13B (vacuolar protein sorting 13 homolog B)
- ACTG1 (actin gamma 1)
- ZSWIM6 (zinc finger SWIM-type containing 6)
- EXT1 (exostosin glycosyltransferase 1)
- MGAT5 (alpha-1,6-mannosylglycoprotein 6-beta-N-acetylglucosaminyltransferase)
- ARIH1 (ariadne RBR E3 ubiquitin protein ligase 1)
- BCAR3 (BCAR3 adaptor protein, NSP family member)
- HNRNPA1 (heterogeneous nuclear ribonucleoprotein A1)
- BNIP3L (BCL2 interacting protein 3 like)
- RBM25 (RNA binding motif protein 25)
- PRRC2C (proline rich coiled-coil 2C)
- CALR (calreticulin)
- APLP2 (amyloid beta precursor like protein 2)
- AKAP13 (A-kinase anchoring protein 13)
- ASAP2 (ArfGAP with SH3 domain, ankyrin repeat and PH domain 2)
- EGFR (epidermal growth factor receptor)
- RICTOR (RPTOR independent companion of MTOR complex 2)
- P4HA1 (prolyl 4-hydroxylase subunit alpha 1)
- EXOC6B (exocyst complex component 6B)
- COPA (coat protein complex I subunit alpha)
- PPP1R15A (protein phosphatase 1 regulatory subunit 15A)
- MYO1E (myosin IE)
- MLLT10 (MLLT10 histone lysine methyltransferase DOT1L cofactor)
- AGAP1 (ArfGAP with GTPase domain, ankyrin repeat and PH domain 1)
- PARD3 (par-3 family cell polarity regulator)
- PITPNC1 (phosphatidylinositol transfer protein cytoplasmic 1)
- PUM1 (pumilio RNA binding family member 1)
- NDRG1 (N-myc downstream regulated 1)
- EEF2 (eukaryotic translation elongation factor 2)
- GRB10 (growth factor receptor bound protein 10)
- PMEPA1 (prostate transmembrane protein, androgen induced 1)
- AHNAK (AHNAK nucleoprotein)
- SIPA1L1 (signal induced proliferation associated 1 like 1)
- KMT2C (lysine methyltransferase 2C)
- PPP6R3 (protein phosphatase 6 regulatory subunit 3)
- JUN (Jun proto-oncogene, AP-1 transcription factor subunit)
- GSK3B (glycogen synthase kinase 3 beta)
- CSNK1A1 (casein kinase 1 alpha 1)
- ALCAM (activated leukocyte cell adhesion molecule)
- MCL1 (MCL1 apoptosis regulator, BCL2 family member)
- NUMB (NUMB endocytic adaptor protein)
- UBR5 (ubiquitin protein ligase E3 component n-recognin 5)
- INHBA (inhibin subunit beta A)
- ERBIN (erbb2 interacting protein)

Decreased expression (100):
GRAMD1B TMSB10 MT2A PM20D1 FTL PDE4D TXNRD1 NNMT RPLP1 IGF2 FTH1 RPL31 RPL19 PKM FGB RPL4 HSP90AA1 PTMA WWOX BIRC3 CYP1B1 SEMA3A NQO1 VIM TOP2A
RPS25 RPL23 RPL35A RPS24 PTP4A1 HDAC9 FGA SEMA3C MKI67 SYNE2 NFE2L2 RERE HSPD1 NAMPT EFNA5 RPS5 FGG BICC1 RPS20 YWHAZ RPL11 ADGRG6 SLC7A11 RPS29 NCOA7
KCNQ5 RFWD3 RPL28 RPS16 RPS23 LANCL1 SLC38A1 WDR43 RPL9 CENPF BIRC2 NPM1 RPS21 TMEM123 NTN4 LAMB1 TTC28 ANKRD28 VDAC1 S100A10 BHLHE40 RPLP2 UQCRB CCT4 SRGN
KHDC4 ZNF804A GAPDH RPS19 RPS27A LDHB MIS18BP1 RPS27 NFIA YWHAB DENND4A SRRM2 FAM168A RPL5 NR4A2 AHR POLR2A NOLC1 SF3B2 PTP4A2 USP3 EIF3H PARK7 YBX3 IGF1R

Gene set: Quinestrol_NCI-H2030
Quinestrol perturbation in NCI-H2030 cell line (Tahoe Therapeutics)
